Gene list: Elimusertib hydrochloride_SW 1088
Species: Homo sapiens
Database: Harmonizome dataset Tahoe Therapeutics Tahoe 100M Perturbation Atlas
Description: Elimusertib hydrochloride perturbation in SW 1088 cell line (Tahoe Therapeutics)
Set type: drug perturbation
Association: gene-drug perturbation associations by differential expression of gene following drug perturbation
Measurement: gene expression by RNA-seq

Increased expression (100):
MYH9, COL6A3, CALR, VIM, FTH1, FNDC3B, FLNA, HSP90AA1, LRRFIP1, PLOD2, ZNF395, PLEC, PDIA4, TIMP3, NFE2L1, PPP1R15A, SOD2, ARRDC3, ERRFI1, ABLIM3, CRIM1, ACTN4, HNRNPA1, OS9, COL5A1,
KYNU, SLC2A1, PPL, SEL1L, HSP90B1, DYNC1H1, VEGFA, GOLGB1, HYOU1, COL6A1, FAT1, NCOR2, EEF2, MYL6, APLP2, HSP90AB1, COL4A2, ATF4, FN1, MYLK, ESYT2, EGFR, GSE1, TNS3, SLC6A6,
RPS4X, CA12, TGFBI, PMEPA1, CALD1, ACIN1, MBNL2, EXOC4, JPH2, SLC2A3, ETS1, PRELID2, DSPP, KLF7, SPTBN1, C3, RAPGEF2, STK38L, COL11A1, FKBP9, HNRNPR, CYLD, ATP1B1, TNNT1, L1CAM,
APP, TRIOBP, AOPEP, MYO1E, EZR, ZKSCAN1, DSCAM, MANF, STC2, ITPRID2, RSF1, RNF19B, CNOT12, DLGAP4, SPTAN1, IQGAP1, LNPEP, GRIK5, RPL3, AHCYL2, EIF3H, DIAPH1, KIAA1191, ZNF608, UBR5

Decreased expression (100):
MT2A, GAPDH, SPARC, CXCL8, TMSB10, IGFBP3, HLA-B, COL1A1, STC1, POTEF, COL1A2, TMEM158, CDH13, MT1X, PRSS23, ELL2, SERPINE1, NAMPT, COL6A2, B2M, HNRNPA2B1, HYCC1, HLA-C, LOC112694756, SEMA5A,
GLIS3, KMT2E, HLA-A, MAP4K4, LOX, PSD3, ANXA2, SEMA3A, CAV1, HMGA2, SDC4, F3, VCL, TFPI, SEPTIN7, CCNI, VDAC1, TFPI2, RTN4, TM4SF1, PRRC1, TENT5A, DPYD, CYP1B1, ERO1A,
LMAN1, CALU, ITGA5, NDRG1, VEGFC, TOP2A, ANLN, CDK6, GBE1, NRP1, RPL28, NRXN3, SRP54, FUS, WTAP, EGR1, SLC25A37, ARF1, RABGEF1, PTMA, FTL, SLC4A7, S100A10, COL5A2, GFPT1,
HMGB1, SLC16A1, AFF4, PDE4D, FOSL1, COG5, ITGA3, RHEB, SAR1A, ITGB1, CDH11, ZFAND3, DIAPH3, RBM39, MAP3K2, ANKRD17, SRGN, RICTOR, ANKRD11, EXT1, KAZN, PAG1, EIF5B, IGFBP7, CSNK1A1
